# 5GY radiation GSE59734 mcf7:477

Organism: Homo sapiens
Source: Enrichr library MCF7 Perturbations from GEO
Set type: genes differentially expressed in MCF7 cells after a perturbation
Resource: http://www.ncbi.nlm.nih.gov/geo/

Up-regulated or higher (259):
ABCA12, ABHD2, ACADSB, ACTA2, ACVRL1, ADGRB1, AEN, ALOX15, ANKRD10, ANP32CP, ANXA4, ANXA6, APH1B, APOD, AQP3, ARC, ARFGAP3, ARHGAP22, ARHGEF6, ARMCX2, ASB9, ASTN2, ATF3, AZGP1, BAG1,
BAX, BBC3, BBOF1, BDH2, BDKRB2, BEX4, BHLHE41, BST2, BTG2, BTN3A2, C1orf105, C1orf54, CACNG5, CALCOCO1, CAPN9, CCNG1, CDKN1A, CEACAM6, CEL, CMAHP, COLEC11, CPVL, CROT, CSAD, CSTA,
CTSK, CXCL14, CYFIP2, DCAF4, DDB2, DDIT3, DDIT4, DDX6, DDX60, DIO1, DIO2, DIPK1A, DNAJA4, DNAJC12, DNASE1L2, DYNC2I1, DYNC2LI1, DYRK4, EGR2, ELF3, ELP3, EPHX3, FAS, FCF1, FDXR,
FMO5, FOS, FOSL1, FRK, FXYD3, GADD45A, GDF15, GEM, GGTLC1, GLS2, GNRH2, GOLGA6L5P, GOLGA8A, GOLGA8H, GPR87, GSAP, GSN, H2AC11, H2AC17, H2AC18, H2AC6, H2AC7, H2AC8, H2BC10, H2BC12L,
H2BC21, H2BC4, H2BC5, H2BC6, H2BC7, H2BC8, H2BC9, H3C10, H4C5, H4C8, HOOK2, HOXC4, HPGD, HSD17B11, HSPB3, IER5, IFIT1, IFIT5, INHA, IQSEC2, IRF1, ISG15, JAG1, JUN, KANSL1L,
KCNE4, KCNF1, KDM6B, KLF2, KLF3-AS1, KLK11, LAMP3, LBH, LCN2, LIF, LINC03124, LONP2, LXN, LY6D, MAFF, MAP1B, MAP3K8, MATCAP2, MDM2, MICAL1, MIR22HG, MSMB, MVP, MX1, MYDGF,
MYO15B, NADSYN1, NALF2, NAP1L2, NDRG4, NEAT1, NEUROD6, NFKBIA, NMB, NME5, NMI, OAS1, OAS2, OASL, OPN3, ORAI3, OSMR, OXCT2, PAQR6, PARP12, PCOTH, PEG10, PHLDA3, PHYH, PIK3IP1,
PMAIP1, POLH, POLR2J4, POU5F1P4, PP14571, PROC, PSMB10, PSMB8, PSMB9, PTP4A1, RAB30, RBP1, RCBTB1, RFX5, RGS16, RHOQ, RHPN1-AS1, RIGI, RPRM, RPS10, RPS27L, RPS6KA2, S100A7, SAMD9, SAT1,
SEC14L2, SELENBP1, SELENOP, SERPINA3, SERPINB5, SERPINE2, SERPINF1, SESN1, SHFL, SIGLEC15, SLC12A2, SLC16A2, SLC1A1, SLURP1, SMIM14, SNAI2, SOX9, ST3GAL1, STAT1, STEAP3, SYBU, SYTL2, TAP1, TBX3, TCEAL1,
TESMIN, TGFBI, TIGAR, TIMP3, TMEM45A, TNFAIP3, TNFRSF10B, TNFRSF10C, TNFRSF14, TNFSF10, TP53I3, TP53TG1, TRAF4, TRIM22, TRIM5, TRIM6-TRIM34, TSC22D3, TSPAN31, UBE2L6, UFM1, UGT2B15, WIPI1, WNT10B, WSB1, XPC,
ZBTB7B, ZC3H12A, ZMAT3, ZMYM2, ZNF254, ZNF276, ZNF286A, ZNF423, ZNF750

Down-regulated or lower (341):
TMEM106C, VSIG10, CTNNAL1, CDT1, MIS18A, CENPS, ARHGAP11A, NREP, NDC1, LOC730101, TTK, TFDP1, TOPBP1, EXO1, CHEK1, ANOS1, MAD2L1, RFC2, TIMELESS, LYPD1, ASF1B, THSD4, MCUB, HAUS7, LIN7A,
ACAT2, KIF23, MCM6, TIPIN, MELK, H4C3, RAD51AP1, UNG, ORC6, RAD54B, RAD51, ZNF551, EMP3, RPA2, ASRGL1, CHAF1A, HADH, CENPN, CIT, CDC7, DDX11, HNF4G, RRM1, CHAF1B, CATSPERB,
CCP110, MCMBP, C5, PLEKHF1, HELLS, RFC4, FBLN5, MCM2, TEAD4, CKLF, CDCA4, LOC284244, NEIL3, ZNF674, TRMT2B, CHEK2, EFEMP1, VRK1, CDK1, ZNF232, POLA1, LSM2, CENPE, NCAPG, FLJ20712,
PBK, NUP62CL, TTC23, POLR2J3, GPR19, CENPM, DMC1, RECQL, DSN1, STON1, CFHR5, BRCA2, RBL1, CDK2, ERCC4, POLA2, PLAC1, KIF22, WDHD1, RECQL4, TYMS, H3C7, DUT, NDC80, TUBG1,
MYBL1, GMCL1, STIL, XYLT1, CCN2, MMD, MCM4, ERLIN1, FEN1, SPAG5, CALML4, CEP76, KCNS3, TP53, NRGN, MIS18BP1, COCH, BRIP1, SPC25, LHX2, TACC3, SAXO6, ZWILCH, CALHM2, CCNE2,
MKI67, KIF11, ADCY3, NUP107, MCM3, NEMP1, ACSL4, PRIM1, HEG1, KIF15, ERCC6L, FAM120C, ZBED8, BLM, GABRE, KRT23, MAP2, POLD1, CPAP, PHGDH, CALB2, DTL, DLGAP5, LMNB1, FIRRM,
MCM10, IGFLR1, PCLAF, CHN1, NUP85, ORC3, USP1, TEX30, BUB1B, MAP3K6, RFC3, USP53, GSTCD, MNS1, SMC3, TMSB15B, SLC20A1, LOC81691, RFWD3, SEPTIN10, KCNK5, CDC25A, TMEM38B, PCNA, CXADR,
CNTRL, RIBC2, PBX3, NASP, GINS3, GMNN, RMI1, PIMREG, TLR1, AGPS, DTYMK, CENPI, GDF10, TMPO, POLE, LCN1, ABCG2, CFDP1, RAD51B, SMCO4, BDKRB1, MSH2, RAD54L, CEP295, DNMT1,
GEMIN4, NUSAP1, TEDC2, NRDE2, POLR1E, PGBD5, XRCC2, DNAJC9, E2F8, CDKN2C, POLD3, RPA3, BARD1, ZNF652, THAP10, MTHFD2L, GINS1, ITGB3BP, CLDN1, PSMC3IP, FGF7, FOXM1, PAFAH1B3, IL17RB, TRIP13,
RFC5, TMSB15A, H1-10, NCAPG2, NUDT1, CENPU, LMNB2, SMC2, SSR3, ANXA2P1, CDCA3, NRTN, RIPPLY3, CDC45, FN3KRP, FBXO5, DONSON, POLQ, GINS2, MYBL2, BRCA1, DCK, DHFR, CENPQ, BCL11B,
KNTC1, CDK5RAP2, MTHFD1, PKMYT1, SPDL1, HIRIP3, APOBEC3B, CBX5, CCNA2, OIP5, RRM2, TMEM187, NSD2, BMP5, DHTKD1, RNASEH2A, EZH2, PSIP1, THOP1, PLP2, SPOUT1, TRAIP, TAF5, PARP2, MYO19,
SCD5, HJURP, DSCC1, TK1, NCAPH, FANCA, EXOSC9, POLE2, PLK4, ESPL1, AURKB, PC, TTI1, RAD1, MCM7, SUV39H2, CDC6, LOC642846, ACYP1, NUP155, FANCG, ATAD2, PRC1, HBE1, KLHL27,
CYBRD1, MCM5, DARS2, PXMP2, LOC100289109, E2F1, TIMM50, CTPS1, LIG1, AHNAK2, H2AX, PRIM2, ACP3, KCNK12, ZWINT, FGFBP1, GINS4, PAQR4, SRR, METTL4, FANCC, IMPA2, MBTD1, RPL39L, RPP25,
DCLRE1B, MXD3, BCO1, MPHOSPH9, ATAD5, MPHOSPH8, NUP62, NCAPD3, SKP2, TUBB, UBR7, FANCI, CHRNA5, ORC1, SKA1, SHCBP1

Study: GSE59734
